Organism: Homo sapiens
Source: Enrichr library LINCS L1000 Chem Pert
Set type: genes differentially expressed after treatment with a drug or compound
Resource: https://clue.io/

Up-regulated or higher (129):
SLC35E2A WASHC3 SH3BP5 PLK1 CASP10 PPP1R14B CHD8 RGS5 NPTX1 CD44 DICER1 ASIC2 BRCA2 HNF4G WNT7A UBE2C STUM PKLR UBQLN2 APOE CCL25 ERG AKAP8L GJB3 PPIL2
RETREG2 SLC27A3 AURKA UTP14A MEAK7 ARL4C PRCP ELF5 AQP1 PHGDH APLNR C5 SIKE1 GOLGB1 CEP72 KRT31 WSB2 HSP90B1 ITGB2 HEMK1 ASMT HLF DNAH9 ZNF586 ERLIN1
EPS8L1 EDA2R PTPN22 PTPRF CACNG5 AP1S1 GPR22 GPAA1 B9D2 INTS3 EDA CEP104 RNASEH2A DYRK3 NQO2 HOMER2 ARHGAP33 REG1CP CALU RPA1 AKR1B1 ARHGAP35 ATN1 CCR9 SSTR3
NPTN ANKRA2 PTK2B MELK PLXDC1 HNRNPA3 AFF1 RIMS2 TCF12 EN1 ITGB5 NPAS1 SLC30A10 ADH5 ARL2BP SRPK3 CCDC59 CD4 DPT RNMT CDHR1 CASP6 DUSP5 RFPL2 HNRNPAB
TCP10L3 BSPRY AP2S1 RPL18 AOX1 ARHGEF3 RREB1 NABP1 PLXNA1 APOF NREP ATXN2L DTNA C11orf71 LAP3 RPAIN DSN1 ASMTL-AS1 SYK COPZ1 RPL28 COPZ2 AK2 ITGB3 HAVCR1
NOX4 NPEPL1 GLP2R TM9SF1

Down-regulated or lower (52):
IL16, DNAJB1, COPB2, DGLUCY, CNOT4, CYP11A1, LPGAT1, DCAF8, BMAL1, SLC25A14, ATF6, SMNDC1, FBRS, SCARB1, CAD, BICD2, LSR, JMJD6, WDTC1, STAT5B, AOX1, BRCA2, SKIC2, CACNB1, PSME2,
CHD5, ALDH6A1, ADRA1A, CASP3, IDUA, APOD, ELK4, FAM114A2, ATXN10, GTF3A, AAGAB, CGREF1, GABBR1, CHD3, CYFIP2, CACYBP, GAPDH, APOC4, GINS1, ARID5B, ASGR2, OXCT1, BIN3-IT1, DSP, ABHD2,
DENR, SATB1

Gene set: CPC006 HT115 6H-BRD-K92317137-10.0
